# Gallic acid_NCI-H661

Organism: Homo sapiens
Source: Harmonizome dataset Tahoe Therapeutics Tahoe 100M Perturbation Atlas
Set type: drug perturbation
Association: gene-drug perturbation associations by differential expression of gene following drug perturbation
Measurement: gene expression by RNA-seq

Gallic acid perturbation in NCI-H661 cell line (Tahoe Therapeutics)

Increased expression (100):
NTM, ANK2, UACA, FOXP2, THBS1, COL5A2, BNIP3, AHNAK, DST, HNRNPR, RPL3, BLTP1, RALGAPA1, UBN2, MACF1, EIF4B, EEF2, ITPR2, APLP2, EEF1A1, TTC28, NR6A1, HIVEP2, STAT1, HS3ST5,
SMYD3, CTNNA2, APP, SEMA3C, ZNF608, ARHGEF12, FAT1, GPC3, LAMC1, MYL6, SUPT6H, HCN1, RREB1, ZC3H12B, TNRC6A, ANKRD36, MBOAT1, AGAP1, PDZRN4, NHSL1, VMP1, HYOU1, USP9X, ARL15, MGAT5,
CDH19, AFF1, MIPOL1, GREB1L, HERC5, GASK1B, MYH10, CCNG2, NKD1, SLC2A13, PTK7, SNX13, RBM20, MAP4K4, ATF7, HDAC9, PCDH18, PDLIM5, TSC22D1, EHMT1, TNRC18, PCDH11Y, LRP6, TMEM120B, CLCN3,
B4GALT5, SPAG16, MMAB, GLI3, RIMS2, MBNL2, QTMAN, USP22, INPP4A, PIP4K2A, APPBP2, EMC1, PBX3, HABP4, DSTYK, NFKB2, RPL4, ACAP2, POLR2B, CADM1, PPP1CB, LDHA, ZNF91, OS9, BTBD10

Decreased expression (100):
VIM, TMSB10, HSP90B1, GNAS, RPS6, CDH10, PEG10, NUCKS1, GAPDH, MARCKS, TPT1, COL1A2, PCDH9, HSPD1, PTMA, CADM2, H1-0, RPS16, MDK, SLC38A2, ADGRL2, HSP90AB1, HSP90AA1, PHIP, RPL35A,
EMP1, PABPC1, ARL6IP1, ANKRD12, PFN1, MYL12B, PCLO, PPP1R12A, RPLP0, TRIO, KHDRBS1, NIPBL, HNRNPA2B1, RAD21, RPS8, NR2F1, ACTG1, SEPTIN7, RPL5, FNDC3B, IRF2BP2, NRG1, ZNF292, ATP5F1B, SFRP4,
ARID4B, WSB1, BACH2, RPL34, KDM3A, NACA, G2E3, MRPS30, TMSB4X, HMGB1, RASAL2, YWHAB, S100A10, SLC5A3, RDX, SPTSSA, ZNF217, RPS21, TUBA1B, GNB1, PGAP1, MPG, SETD5, PUM1, MAP4,
CNRIP1, HSPA5, STRN3, ITGB1, TOP2A, ERBB4, RPS13, ANXA1, COL11A1, CBX3, ERO1A, CAVIN1, CLTC, RPLP1, CDH6, RAI1, PTGES3, PSMA7, SOX2, DEK, EIF1, RPL23, RPL19, YES1, HNRNPD
